Gene set: lysergol-4966
Species: Homo sapiens
Database: Harmonizome dataset CMAP Signatures of Differentially Expressed Genes for Small Molecules
Set type: small molecule perturbation
Association: gene-small molecule associations by differential expression of gene following small molecule perturbation
Measurement: gene expression by microarray

Increased expression (99):
- CD1C (CD1c molecule)
- INPP5B (inositol polyphosphate-5-phosphatase B)
- NAA80 (N-alpha-acetyltransferase 80, NatH catalytic subunit)
- NDRG2 (NDRG family member 2)
- INHBA (inhibin subunit beta A)
- DIXDC1 (DIX domain containing 1)
- CCDC85C (coiled-coil domain containing 85C)
- EMP3 (epithelial membrane protein 3 (MAM blood group))
- RBM5 (RNA binding motif protein 5)
- NDOR1 (NADPH dependent diflavin oxidoreductase 1)
- OPRPN (opiorphin prepropeptide)
- CST4 (cystatin S)
- SPINK1 (serine peptidase inhibitor Kazal type 1)
- ESR1 (estrogen receptor 1)
- APBA2 (amyloid beta precursor protein binding family A member 2)
- NMT1 (N-myristoyltransferase 1)
- CAVIN1 (caveolae associated protein 1)
- PIK3IP1 (phosphoinositide-3-kinase interacting protein 1)
- IRF4 (interferon regulatory factor 4)
- KCNMB1 (potassium calcium-activated channel subfamily M regulatory beta subunit 1)
- MRTFA (myocardin related transcription factor A)
- IDS (iduronate 2-sulfatase)
- SSTR5 (somatostatin receptor 5)
- CSF1 (colony stimulating factor 1)
- UNC119 (unc-119 lipid binding chaperone)
- LDLRAD4 (low density lipoprotein receptor class A domain containing 4)
- POPDC3 (popeye domain cAMP effector 3)
- CBFA2T2 (CBFA2/RUNX1 partner transcriptional co-repressor 2)
- CD58 (CD58 molecule)
- ARFRP1 (ARF related protein 1)
- FOXRED2 (FAD dependent oxidoreductase domain containing 2)
- IRS2 (insulin receptor substrate 2)
- WT1 (WT1 transcription factor)
- ABI2 (abl interactor 2)
- HMOX1 (heme oxygenase 1)
- FAABTP (fatty acid amide binding transmembrane protein)
- CD22 (CD22 molecule)
- RPL35A (ribosomal protein L35a)
- REC8 (REC8 meiotic cohesin complex component)
- AKT3 (AKT serine/threonine kinase 3)
- SSX3 (SSX family member 3)
- TAT (tyrosine aminotransferase)
- EXOSC1 (exosome component 1)
- IFNA14 (interferon alpha 14)
- SLC1A7 (solute carrier family 1 member 7)
- ITGA7 (integrin subunit alpha 7)
- WIZ (WIZ zinc finger)
- SETBP1 (SET binding protein 1)
- GPC3 (glypican 3)
- AIF1 (allograft inflammatory factor 1)
- CHRNA10 (cholinergic receptor nicotinic alpha 10 subunit)
- FAM131A (family with sequence similarity 131 member A)
- NHERF2 (NHERF family PDZ scaffold protein 2)
- CYP7B1 (cytochrome P450 family 7 subfamily B member 1)
- RETREG1 (reticulophagy regulator 1)
- SMAD3 (SMAD family member 3)
- NR2E3 (nuclear receptor subfamily 2 group E member 3)
- TMEFF1 (transmembrane protein with EGF like and two follistatin like domains 1)
- HOXC8 (homeobox C8)
- PTPN22 (protein tyrosine phosphatase non-receptor type 22)
- MUL1 (mitochondrial E3 ubiquitin protein ligase 1)
- CCKAR (cholecystokinin A receptor)
- EGFR (epidermal growth factor receptor)
- TNNT2 (troponin T2, cardiac type)
- PIDD1 (p53-induced death domain protein 1)
- SMURF1 (SMAD specific E3 ubiquitin protein ligase 1)
- MEF2D (myocyte enhancer factor 2D)
- DMPK (DM1 protein kinase)
- GSTA4 (glutathione S-transferase alpha 4)
- TPMT (thiopurine S-methyltransferase)
- MST1L (macrophage stimulating 1 like (pseudogene))
- NCAPH2 (non-SMC condensin II complex subunit H2)
- RTCA (RNA 3'-terminal phosphate cyclase)
- SERGEF (secretion regulating guanine nucleotide exchange factor)
- MAPK8IP1 (mitogen-activated protein kinase 8 interacting protein 1)
- DNASE1L3 (deoxyribonuclease 1L3)
- SIDT2 (SID1 transmembrane family member 2)
- THOC5 (THO complex subunit 5)
- FRY (FRY microtubule binding protein)
- KCNJ15 (potassium inwardly rectifying channel subfamily J member 15)
- H4C4 (H4 clustered histone 4)
- EDA (ectodysplasin A)
- SAA3P (serum amyloid A3, pseudogene)
- DMTN (dematin actin binding protein)
- LTBP2 (latent transforming growth factor beta binding protein 2)
- GSTP1 (glutathione S-transferase pi 1)
- FOXA2 (forkhead box A2)
- H4C6 (H4 clustered histone 6)
- ZNF589 (zinc finger protein 589)
- KRTAP9-9 (keratin associated protein 9-9)
- KLF12 (KLF transcription factor 12)
- ARVCF (ARVCF delta catenin family member)
- PCDHGB5 (protocadherin gamma subfamily B, 5)
- PLEKHO2 (pleckstrin homology domain containing O2)
- TMEM63A (transmembrane protein 63A)
- LRP6 (LDL receptor related protein 6)
- SEMA3F (semaphorin 3F)
- SMPDL3B (sphingomyelin phosphodiesterase acid like 3B)
- EPOR (erythropoietin receptor)

Decreased expression (97):
- FBXL15 (F-box and leucine rich repeat protein 15)
- ACOT8 (acyl-CoA thioesterase 8)
- CDK5RAP2 (CDK5 regulatory subunit associated protein 2)
- GMEB1 (glucocorticoid modulatory element binding protein 1)
- NR1H3 (nuclear receptor subfamily 1 group H member 3)
- GNAZ (G protein subunit alpha z)
- BAG4 (BAG cochaperone 4)
- GALNT14 (polypeptide N-acetylgalactosaminyltransferase 14)
- CLDN15 (claudin 15)
- C19orf73 (chromosome 19 open reading frame 73)
- ZNF350 (zinc finger protein 350)
- PDP1 (pyruvate dehydrogenase phosphatase catalytic subunit 1)
- ATF3 (activating transcription factor 3)
- PIK3R2 (phosphoinositide-3-kinase regulatory subunit 2)
- ETAA1 (ETAA1 activator of ATR kinase)
- LPXN (leupaxin)
- NIPAL2 (NIPA like domain containing 2)
- TAF15 (TATA-box binding protein associated factor 15)
- NRGN (neurogranin)
- SYBU (syntabulin)
- TBX19 (T-box transcription factor 19)
- ZNF286A (zinc finger protein 286A)
- SLC12A8 (solute carrier family 12 member 8)
- TESC (tescalcin)
- APBB3 (amyloid beta precursor protein binding family B member 3)
- XKR8 (XK related 8)
- GABRB2 (gamma-aminobutyric acid type A receptor subunit beta2)
- SH2D4A (SH2 domain containing 4A)
- HERC6 (HECT and RLD domain containing E3 ubiquitin protein ligase family member 6)
- ZNF318 (zinc finger protein 318)
- ARHGEF10L (Rho guanine nucleotide exchange factor 10 like)
- ACTN4 (actinin alpha 4)
- GATA4 (GATA binding protein 4)
- AMT (aminomethyltransferase)
- CCDC121 (coiled-coil domain containing 121)
- COG4 (component of oligomeric golgi complex 4)
- FKBP5 (FKBP prolyl isomerase 5)
- ITGA10 (integrin subunit alpha 10)
- NECAP2 (NECAP endocytosis associated 2)
- NEAT1 (nuclear paraspeckle assembly transcript 1)
- C1orf115 (chromosome 1 open reading frame 115)
- ADGRE5 (adhesion G protein-coupled receptor E5)
- MANBA (mannosidase beta)
- BCL9 (BCL9 transcription coactivator)
- ZNF37BP (zinc finger protein 37B, pseudogene)
- RLN1 (relaxin 1)
- PAQR3 (progestin and adipoQ receptor family member 3)
- ZNF226 (zinc finger protein 226)
- SLC16A2 (solute carrier family 16 member 2)
- ARHGAP45 (Rho GTPase activating protein 45)
- COQ8A (coenzyme Q8A)
- SOWAHC (sosondowah ankyrin repeat domain family member C)
- MAP3K20 (mitogen-activated protein kinase kinase kinase 20)
- RCOR3 (REST corepressor 3)
- PLA2G12A (phospholipase A2 group XIIA)
- NDST2 (N-deacetylase and N-sulfotransferase 2)
- KYAT1 (kynurenine aminotransferase 1)
- IMPACT (impact RWD domain protein)
- APOBEC3B (apolipoprotein B mRNA editing enzyme catalytic subunit 3B)
- ZNF770 (zinc finger protein 770)
- CORT (cortistatin)
- SMPD2 (sphingomyelin phosphodiesterase 2)
- CIC (capicua transcriptional repressor)
- GSTCD (glutathione S-transferase C-terminal domain containing)
- SLC25A40 (solute carrier family 25 member 40)
- FAM204A (family with sequence similarity 204 member A)
- TBC1D17 (TBC1 domain family member 17)
- ACTL8 (actin like 8)
- HDAC4 (histone deacetylase 4)
- GALK1 (galactokinase 1)
- METTL16 (methyltransferase 16, RNA N6-adenosine)
- PSTPIP2 (proline-serine-threonine phosphatase interacting protein 2)
- HTR1E (5-hydroxytryptamine receptor 1E)
- ABCC6 (ATP binding cassette subfamily C member 6)
- GLB1L2 (galactosidase beta 1 like 2)
- CYP27B1 (cytochrome P450 family 27 subfamily B member 1)
- IFT81 (intraflagellar transport 81)
- CLPB (ClpB family mitochondrial disaggregase)
- SLC25A23 (solute carrier family 25 member 23)
- JMJD4 (jumonji domain containing 4)
- ATAD2B (ATPase family AAA domain containing 2B)
- PEX26 (peroxisomal biogenesis factor 26)
- STX1A (syntaxin 1A)
- SLC44A1 (solute carrier family 44 member 1)
- EFHD2 (EF-hand domain family member D2)
- CRYBB2P1 (crystallin beta B2 pseudogene 1)
- TRAIP (TRAF interacting protein)
- VPS50 (VPS50 subunit of EARP/GARPII complex)
- BICRA (BRD4 interacting chromatin remodeling complex associated protein)
- NPIPB15 (nuclear pore complex interacting protein family member B15)
- H1-3 (H1.3 linker histone, cluster member)
- ZNF747 (zinc finger protein 747)
- GFOD1 (Gfo/Idh/MocA-like oxidoreductase domain containing 1)
- HOXC10 (homeobox C10)
- SHARPIN (SHANK associated RH domain interactor)
- MRPL52 (mitochondrial ribosomal protein L52)
- TOP6BL (TOP6B like initiator of meiotic double strand breaks)
